Pdx1 KO mouse GSE29048 sample 387
Mus musculus, Enrichr library Gene Perturbations from GEO

Study: GSE29048
Set type: genes differentially expressed after knockdown, knockout, mutation or overexpression of the named gene
Resource: http://www.ncbi.nlm.nih.gov/geo/

Up-regulated or higher (322):
1810009J06Rik, 2010002M09Rik, 4930579G24Rik, 4932433N03Rik, 4933405D12Rik, 9230114K14Rik, A130009E19Rik, A1cf, A930012M21Rik, Abca1, Abcg5, Ace, Acer1, Acot12, Acox2, Acsf2, Acsm5, Acta1, Actg2, Acyp2, Adgrd1, Adipoq, Aicda, Alg13, Anpep,
Anxa11, Anxa4, Apln, Aplp1, Apol9b, Aqp7, Aqp8, Areg, Asic2, Aspa, Aspg, Astx5, Atf3, AU021001, Bach2, Bambi-ps1, Bank1, Bbox1, BC035044, BC040756, BC064078, Bend7, Bfsp1, Bmp8b, Bst1,
C87977, C8g, Calhm6, Cap2, Casp4, Ccl19, Ccl21a, Ccl24, Ccl8, Ccne2, Ccr6, Ccr7, Cd177, Cd19, Cd2, Cd209a, Cd209b, Cd22, Cd79b, Cd8b1, Ceacam12, Cenph, Ces1g, Cfap65, Chil3,
Chil4, Chrnb1, Cilp, Cirbp, Clca2, Clca4a, Cldn23, Clec4a3, Clic5, Cndp2, Colec12, Ctxn3, Cubn, Cxcr4, Cxcr5, Cyp1a1, Cyp2a5, Cyp2d34, Ddit4, Defa15, Cr2, Depdc7, Dipk1a, Dusp2, Edn2,
Egln3, Eno3, Ereg, Etv5, Exoc3l, Fam124a, Fam13a, Fbxo32, Fcmr, Fhl5, Fli1, Flvcr2, Fmo1, Fstl3, G6pc1, G730013B05Rik, Gas2l3, Gbp6, Gdpd2, Gimap9, Gk, Gm14326, Gm14419, Gm17767, Gm1965,
Gm3373, Gm9900, Gpr34, Gprc5a, Gramd1c, Grina, Gsdmc, Gsdmc2, Gsdmc4, Gsdme, Gvin1, H2-DMb2, H2-Ob, H2-Q10, H2-Q6, Hal, Haspin, Havcr2, Hif1a, Hmcn1, Hmgb1l, Hsd17b2, Hspa2, Hspb7, Htr2b,
Iah1, Ido1, Ifi209, Ifrd1, Ighg, Ighg1, Ighg3, Ighm, Ighv1-72, Igkc, Igkv6-15, Igkv9-120, Igtp, Il31ra, Iqank1, Irgm2, Irs2, Isg15, Itga2, Itgam, Jdp2, Kcnk5, Klf2, Klhl2, Klhl6,
Klra17, Kmo, Lap3, Leap2, Lgals6, Lilrb4a, Lipc, LOC100041885, LOC100047957, LOC552882, Lpar3, Lpxn, Lrp5, Mad2l2, Mafb, Mcpt1, Mep1a, Mex3b, Mex3d, Mme, Mreg, Ms4a1, Msn, Mt1, Mtmr11,
Mtmr7, Mycbpap, Myo7a, Npas2, Nts, Oas1c, Oas1e, Oas3, Optn, P2ry10, P2ry12, P2ry2, Paqr9, Pck1, Pcsk9, Pdk3, Pdk4, Pdlim2, Plekhf1, Plscr1, Plscr2, Pnpla7, Pof1b, Pou2af2, Pou2f2,
Ppp1r1c, Prodh2, Prss30, Pmp22, Rab30, Rad52, Rbm45, Reg3b, Reg3g, Resf1, Rgn, Rgs5, Rhebl1, Rsrp1, Saa1, Scamp1, Scd1, Scd2, Scin, Sec14l2, Sell, Sema7a, Serinc5, Serpina1c, Serpinb6b,
Sgpl1, Sh2d6, Siral2, Slc13a2, Slc15a1, Slc16a3, Slc23a1, Slc2a5, Slc34a2, Slc39a2, Slc43a2, Slc5a12, Slc5a4a, Slc5a4b, Slc5a8, Slc6a4, Slc9a2, Smpx, Speer1h, Spib, Spmip3, Sprr2a2, Sprr2k, Spry3, Stab1,
Stap1, Strip2, Styxl1, Susd2, Synm, Tbx2, Tent5a, Tesk2, Them7, Tkfc, Tm6sf1, Tmcc3, Tmem170, Tmem18, Tmem45b, Tmem86a, Tmigd1, Tnfaip8l2, Tnfrsf13c, Tns4, Trdmt1, Trib3, Trim12a, Trim16, Trim30a,
Trim30d, Trim34a, Trim5, Trim59, Tsc22d3, Tubb2a-ps2, Tuft1, Tvp23a, Ubd, Ufl1, Usp18, Vipr1, Vnn1, Vwf, Wdpcp, Xpnpep2, Zbed4, Zc3h12a, Zfp386, Zfp518a, Zfp647, Zfp931

Down-regulated or lower (278):
9030619P08Rik, Muc1, Pycr1, Cyp3a11, Tmed11, Akr1b8, Hmgcs2, Aqp5, Rps4l, Serpini2, Ephx1, Eps8l1, Krtap7-1, Gm2590, Mptx1, Rap1gap, Papss2, AI844685, Gal, Chst2, Adh6a, Lrriq4, Cabp2, Gm5126, Padi2,
Slc46a1, Ttr, Pnliprp1, Ralyl, Ero1b, LOC433053, Gpr155, Egf, Ugt2b5, Fth1, Ins1, Slc4a7, Acsl6, Igkv4-55, Pdia2, Rps19-ps3, Fah, Bcl2l15, Defa-rs12, Aqp12, Sst, Foxq1, Nadk2, Slc38a5, Gm9222,
Slc19a3, Flrt3, Atp2b1, 4933428M09Rik, Slc23a4, Art2a, Bche, Cyp2c29, Gast, Bcl2l14, Igkv19-93, Chac1, 1810028F09Rik, Prdm16, Ahsa2, S100g, Spp1, Cuzd1, Gm4432, Gnmt, Klk1b5, Amy1, Tulp2, Gkn3, Pzp2,
9430027B09Rik, Aass, Hyal4, Smpdl3a, Gamt, Hc, Mt2, Cyp4b1, BC048546, Klk1, Rnase4, Arhgdig, Nucb2, Krt86, Plek2, Pla2g2a, Acvr2b, Defa-rs2, Muc5ac, Plut, Slc40a1, Hspa1b, Vstm5, Igkv15-103, Sgk1,
Ecel1, Vtn, Gper1, Clca1, Akp3, Cdr1os, Piga, Gsta2, Sult1c2, Nat8f2, Pyy, Hspa1a, Cbr3, Cyp2j9, Klk1b24, B3galt5, Cyp17a1, Nr0b2, Cblif, Cbs, Crym, Ptf1a, Spata6l, Asgr1, 8430422H06Rik,
Tceal9, Retnlb, 1810053B23Rik, Smim8, Uhrf1, 1700018P08Rik, Ncoa4-ps, Slc16a9, Fads6, Gk5, Ambp, Gm5485, Aldh3a1, Gip, Ugt2b38, Tnni1, Clps, Slc23a2, Cpa2, Alpi, Tmem45a, Klk1b9, Gp2, Tmem252, 0610005C13Rik,
Ca2, Tm4sf4, Aldh1l2, Trpv6, Cfhr3, Elobl, Azgp1, Gatm, Il18, Pramel1, Igk-V21, Elovl6, Oma1, Tmed6, Slc13a1, LOC100043315, Gsdma2, Fut2, Arc, Defa4, Col10a1, Alcam, Mylk3, Reg1, Mup7,
Prss3, Foxi1, Ctrc, Tpd52l1, Asb11, Rnase1, Gsta1, Tmem117, Gjb1, Ppy, Cd300lb, Slpi, Slc11a2, Cdc42ep1, Nupr1, Cym, Reep5, Smim48, Clec11a, Ca8, Hpn, Gm5785, Saa3, Slc30a10, Cyp4a31,
2900001G08Rik, Ins2, Ccl20, Mogat1, Tff2, Gkn1, Reg2, 0710001A04Rik, Pnliprp2, Rarb, Prg2, 5830458C19Rik, Rasd1, Sptssb, Iapp, A4gnt, Lpl, Pla2g1b, BB114814, Plg, Slc26a6, Gsta4, Tm4sf20, Mat1a, Ank,
Ggh, Cfi, Pla2g5, Wfdc2, Erp27, Rab44, Scarb1, Eya2, Pdx1, Ppic, Cybrd1, Lyrm7, 1810010K12Rik, Ctse, Ptgr1, Muc17, Prss3b, Defa31, Plxna2, Reg3a, Ctrl, Slc37a2, Copz2, Gramd2b, Sun5,
Cckar, Prl7c1, Itih4, Tmprss15, Irak4, Dusp26, Zfp979, Rnf186, Otop3, Vdr, Ptger3, Acot1, Tead2, Reg3d, Cpn2, Gm6756, Ces2b, Cyp4f15, Sycn, Scnn1g, Prss1, Pah, 9130008F23Rik, 4933435E02Rik, 9630010G10Rik,
Sostdc1, Porcn, Pgc
